Organism: Homo sapiens
Source: Harmonizome dataset LINCS L1000 CMAP CRISPR Knockout Consensus Signatures
Set type: gene perturbation
Association: gene-gene associations by differential expression of gene A following perturbation of gene B
Measurement: gene expression by L1000 assay

Increased expression (250):
XIC, STK10, BST2, ALDH1A3, HSPA1A, DNAJA3, EEF1A2, IFI27, LGALS3BP, BEX3, PHLDA1, RFTN1, APOD, PXDN, AZGP1, RB1, ISG15, RELB, PODXL, TMEM45A, ALCAM, FABP4, OXA1L, IFI6, DKK1,
GATM, MGLL, MYBPC1, SLC39A6, NID1, RET, SRPX, AKAP12, COCH, VNN1, SHCBP1, HEY1, CXCL12, TFF3, IFIT1, ICAM2, MIA, TAC1, TCN1, HPGD, SERPINB2, FSTL1, IFIT3, BCHE, PPIF,
REEP1, SFRP1, ANXA10, C1QA, ADGRG6, SH2B3, PLAT, M6PR, TIMP1, CRP, HOXB6, LCP1, ZCCHC24, ITPRID2, SERPINB4, SEMA5A, OXTR, TUBB2B, GPX1, RGS4, PSMB8, HOXB7, IFI44L, ABCG1, LRIG1,
NAT1, GAS1, CX3CR1, NR2F2, HERC5, TNFRSF10B, AXL, CHSY1, KLC1, PDZD2, OAS3, DCHS1, H1-0, SACS, TBC1D4, RUNX3, C9, GPX3, BIRC3, KLHL41, UBE2L6, ORMDL2, C3, DHRS2, EDNRB,
PACSIN2, SMC1A, GRWD1, CALML5, PLP1, PMP2, MSX1, CCNA2, MAOB, OAS1, ANXA6, TFPI2, MX2, CILP, TRIO, MLPH, EDF1, LAT2, SLAMF1, PLA1A, STAB1, ACSL1, MAGEA3, DDIT4, TCEAL9,
MT1E, PFKM, IFIT5, PHB1, NDUFAF3, PDGFRA, ORC6, MPPED2, LMO2, LAMA2, SP110, SLC2A10, ECM1, PRMT5, CD163, HAL, HMGCS2, TMEM204, SERPINB3, IKBKE, MB, SULT1C2, RGS1, INPP4B, ELK3,
DCN, CNP, CD81, ANO1, PLEKHB1, MFAP3L, CNN3, SPRY4, MT1X, MMP7, SERPING1, PLEKHA5, SV2C, CLIP2, TNFRSF21, CASP7, NNMT, LYPD1, CD59, PTPRE, CXCL5, NOTCH2NLA, GBA1LP, ARHGEF10, IFITM2,
VWF, TFAP2C, CNPY2, IFIH1, RABGGTB, ETS2, VPS72, MT1HL1, MEG3, QKI, IL20RA, SERPINB9, ARMCX1, SUPT16H, MAGEA12, ALOX15B, CYB5A, CNTN1, MS4A4A, OASL, PIEZO2, ALDH1A2, CLDN10, ADGRG2, IFIT2,
FXYD3, C1QB, MMRN1, MYBPC2, ABCA1, IMPDH2, CLU, ABLIM3, LAMC1, ARID4A, NHP2, PRG4, TBC1D8, GEM, MFAP2, IGFBP4, TMEM255A, HEATR1, TSPAN13, ZEB1, SPRED2, TIMM17B, S100A7, ZNF185, HSD17B2,
FGFR1, LAMA4, FLT3, FERMT2, TMED3, SEC61A1, MEN1, TM4SF4, RHOBTB3, GRIA2, DEPP1, SRM, FANCA, C7, LONP2, ZFHX4, MYL1, PRDX2, PAPSS2, ARHGAP29, ADAM8, HCLS1, RUNX1, GUSBP3, COPA

Decreased expression (248):
RPS4Y1 KDM5D AKR1C3 H1-2 EIF1AY SELENBP1 PCNA CASP10 PCP4 MDFIC FZD5 ST18 MMP9 BHLHE41 DENND1B KRT19 CXADR S100A8 CYP1B1 CTSZ GRB7 CA4 YPEL5 WFDC1 CHKB
DDX3Y GNAS ASS1 MAPKAPK5 MUC4 ATP1B3 CHP1 BPGM ZNF395 PDE9A SMYD2 FCGBP HSD11B2 PLBD1 DHDDS HS2ST1 DAXX FGFR3 SAT1 OLFM4 ACOT13 MUC2 DYNC1I1 CAMP GTPBP8
TLCD3A UGP2 IGFBP5 HIRA TFDP2 COL1A2 DHRS9 CRIP1 POSTN GALNT12 IPO13 SIK1 CPA3 SATB2 PTGER4 JUND SIRT3 ACAA2 PRKCB KCNJ15 BLNK EPCAM SKAP2 PCK2 MICAL2
GPNMB TPSAB1 ZSCAN18 CRABP1 SLC2A3 LCN2 SINHCAF AK4 PTPN4 H2AC8 SORBS2 CLCA4 DHRS11 PDE1A CHN2 FTH1 PDK1 HAT1 TENT5C SLC14A1 CLC STEAP1 CD2 MAP7 CEACAM7
MMP12 ACKR3 PALM MS4A12 CHI3L1 TMT1A CD177 MNDA NEK3 AKR1C2 NUDT4 S100A9 ASXL2 CHST2 CAMK2N1 ZG16 TGFBI UCHL1 FRZB LGR4 PGAP3 FABP1 COBLL1 MAP2K6 RGS10
CLCA1 CRLF1 MSH2 SELENOP MGAM MARCHF6 CTNNAL1 NPTXR PTPRD CLEC5A ITGAE IVNS1ABP MRS2 COMP TSPAN6 NELL2 H2AC6 TDP2 PTPRO SULF1 PIR TG SUGCT EPHX1 VSNL1
ELN MYH11 PFN1 THPO GARS1 MAOA DUSP2 ADAMDEC1 GUCA2A CES1 CSGALNACT1 KCNJ16 POU2AF1 ZFP36L2 ANXA4 AKR1C1 GALNT1 PARM1 TPK1 PER2 DCUN1D4 TRAPPC10 OPHN1 CLIC3 HBB
MCM6 SNX13 CDH1 ODC1 FAM117A PTP4A1 H2BC9 LGALS2 HIC2 RASA4 SLC17A7 ZBED2 SSBP3 VEGFA ADD3 CA9 SLC25A13 CLDN3 NEBL P2RX5 SCNN1A ISYNA1 YWHAZ BIK RAB40B
CLDN8 COG7 RNF19B BID SLC25A46 MXI1 CEACAM8 ZNF195 DLX5 POLR2D RERE CCR2 SMAD7 YWHAB EPHX2 DTX4 HBQ1 RBM47 CCKBR ABCG2 PLAAT4 OSBPL10 PRSS16 PLPP3 SERPINF1
VGLL1 SGPP1 OAT PLN MLF1 CRIP2 MYL12B GSDMB VTCN1 H2BC12 S100A10 RAP1B TFRC CCL14 CKS2 ALDH3A1 NUDT11 GCLC CLMN SLC4A4 SFTPB LBH DOK5

Set: HSD17B8
hydroxysteroid (17-beta) dehydrogenase 8. In mice, the Ke6 protein is a 17-beta-hydroxysteroid dehydrogenase that can regulate the concentration of biologically active estrogens and androgens. It is preferentially an oxidative enzyme and inactivates estradiol, testosterone, and dihydrotestosterone. However, the enzyme has some reductive activity and can synthesize estradiol from estrone. The protein encoded by this gene is similar to Ke6 and is a member of the short-chain dehydrogenase superfamily. An alternatively spliced transcript of this gene has been detected, but the full-length nature of this variant has not been determined. [provided by RefSeq, Jul 2008] (NCBI Entrez Gene Database, 7923)
Link: https://ncbi.nlm.nih.gov/gene/7923
